Set: BRD-K85402309_dovitinib_PC3_24_h_0.04_um
Species: Homo sapiens
Database: Harmonizome dataset LINCS L1000 CMAP Signatures of Differentially Expressed Genes for Small Molecules
Set type: small molecule perturbation
Association: gene-small molecule associations by differential expression of gene following small molecule perturbation
Measurement: gene expression by L1000 assay

Increased expression (41):
- RNF128 (ring finger protein 128)
- SLC6A8 (solute carrier family 6 member 8)
- CXCL9 (C-X-C motif chemokine ligand 9)
- GPX3 (glutathione peroxidase 3)
- CDH1 (cadherin 1)
- DEPP1 (DEPP autophagy regulator 1)
- A2M (alpha-2-macroglobulin)
- FCMR (Fc mu receptor)
- YBX3 (Y-box binding protein 3)
- CYP4B1 (cytochrome P450 family 4 subfamily B member 1)
- TGFBR3 (transforming growth factor beta receptor 3)
- ZNF395 (zinc finger protein 395)
- SERPINA1 (serpin family A member 1)
- GSTM3 (glutathione S-transferase mu 3)
- NID2 (nidogen 2)
- PEG3 (paternally expressed 3)
- PLPP3 (phospholipid phosphatase 3)
- NPTX2 (neuronal pentraxin 2)
- MAGEA3 (MAGE family member A3)
- STAR (steroidogenic acute regulatory protein)
- 1060P11.3
- MEIS2 (Meis homeobox 2)
- SERPINA3 (serpin family A member 3)
- NID1 (nidogen 1)
- IGL (immunoglobulin lambda locus)
- MKNK1 (MAPK interacting serine/threonine kinase 1)
- GRB7 (growth factor receptor bound protein 7)
- CLDN7 (claudin 7)
- COL15A1 (collagen type XV alpha 1 chain)
- KRT8 (keratin 8)
- KRT19 (keratin 19)
- SERPINA5 (serpin family A member 5)
- SOBP (sine oculis binding protein homolog)
- IDO1 (indoleamine 2,3-dioxygenase 1)
- FLRT2 (fibronectin leucine rich transmembrane protein 2)
- ALB (albumin)
- CD52 (CD52 molecule)
- NRN1 (neuritin 1)
- NUSAP1 (nucleolar and spindle associated protein 1)
- GPC3 (glypican 3)
- AKR7A3 (aldo-keto reductase family 7 member A3)

Decreased expression (17):
- FAM30A (family with sequence similarity 30 member A)
- ABCC5 (ATP binding cassette subfamily C member 5)
- IFITM1 (interferon induced transmembrane protein 1)
- MARCKS (myristoylated alanine rich protein kinase C substrate)
- PIN1 (peptidylprolyl cis/trans isomerase, NIMA-interacting 1)
- THBS1 (thrombospondin 1)
- IFIT1 (interferon induced protein with tetratricopeptide repeats 1)
- TSPAN13 (tetraspanin 13)
- EFNB2 (ephrin B2)
- ALDH2 (aldehyde dehydrogenase 2 family member)
- MYH10 (myosin heavy chain 10)
- QDPR (quinoid dihydropteridine reductase)
- KLF10 (KLF transcription factor 10)
- NR1D2 (nuclear receptor subfamily 1 group D member 2)
- ID4 (inhibitor of DNA binding 4)
- EREG (epiregulin)
- CAB39 (calcium binding protein 39)
